# CPC019 PC3 24H-BRD-A00420644-10.0

Organism: Homo sapiens
Source: Enrichr library LINCS L1000 Chem Pert
Set type: genes differentially expressed after treatment with a drug or compound
Resource: https://clue.io/

Up-regulated or higher (3):
ADH5, SMC1A, SNCA

Down-regulated or lower (6):
AURKA, TIMM17B, CCND1, ARSD, OXCT1, IFT81
